Bicuculin Hippocampus 20 uM GSE67245
Mus musculus, Enrichr library RNA-Seq Disease Gene and Drug Signatures from GEO

Study: GSE67245
Set type: genes differentially expressed between conditions of a GEO RNA-seq study
Resource: http://www.ncbi.nlm.nih.gov/geo/

Up-regulated or higher (495):
Jcad, A830018L16Rik, Aars1, Abhd5, Acap3, Acat1, Aco2, Acot7, Acsl4, Actn4, Actr3, Adam11, Adarb1, Adcy8, Adcyap1, Afap1, Agap2, Akr1a1, Aldoa, Amph, Ankrd50, Ankrd52, Anks1b, Anp32e, Ap2a2,
Ap2b1, Ap2m1, Apba1, Apba2, Apbb1, Aplp1, App, Arf1, Arhgap20, Arhgap21, Arhgap32, Arhgdia, Arhgef12, Arhgef9, Arl5b, Arpc2, Arpc5, Arpp21, Asns, Asph, Atf4, Atp11b, Atp1a1, Atp1b1, Atp2a2,
Atp2b1, Atp2b2, Atp5f1a, Atp5f1b, Atp5f1c, Atp5pb, Atp6v0c, Atp6v1a, Atp6v1b2, Atxn10, Bach2, Baiap2, Basp1, BC005537, Bdnf, Brd2, Brinp1, Brsk1, Btbd3, Bzw1, Cacnb4, Calm1, Calm2, Calr, Cbarp,
Ccdc50, Ccnd2, Ccni, Cct2, Cct3, Cct7, Cd47, Cdc42, Cdc42se1, Cdc42se2, Cdk5r2, Cdkl5, Celf3, Cfl1, Chgb, Chpf, Chst11, Chtop, Cic, Clcn3, Clip3, Cltc, Clu, Cmip, Cnksr2,
Cnn3, Coro1a, Cplx2, Crim1, Ctdsp2, Ctr9, Ctsd, Cul1, Cxadr, Cyp51, Cyria, D5Ertd579e, Dab1, Dag1, Dclk1, Ddah1, Ddx17, Ddx3x, Dgkd, Dgkz, Dhcr24, Dip2c, Diras2, Dlat, Dlgap3,
Dnajc5, Dok5, Dot1l, Dstn, Dusp3, Dusp4, Dusp6, Dusp8, Dynll1, Eef1a1, Eef1g, Egr1, Eif2s3x, Eif3b, Eif3c, Eif4a1, Eif4g1, Eif4g2, Eif5, Eif5a, Emc10, Enah, Enpp2, Entpd6, Epha4,
Epha5, Ephb6, Eprs1, Erc1, Etf1, Etv5, Ext1, Fam131a, Fam163a, Fam163b, Fam171b, Fam219a, Fbxl16, Fbxw7, Fez1, Fgf12, Fgf13, Fkbp1a, Fosl2, Fstl1, Fyttd1, Gabbr1, Gabra4, Gabra5, Gabrb3,
Gap43, Gars1, Gas7, Gdf10, Gfap, Git1, Gm10123, Gm12918, Gm21092, Gm7336, Gnao1, Gnas, Gnb1, Gnb2, Gng4, Gnl3l, Golga7b, Gpcpd1, Gpr26, Gpr88, Grin1, Grm2, Gucy1b1, H2az1, H3f3b,
Hacd3, Hdac5, Hdac9, Hdlbp, Hectd2, Hecw2, Hip1r, Hipk3, Hivep1, Hivep2, Hmgcs1, Hnrnpa1, Hnrnpa2b1, Hnrnpab, Hnrnpk, Hnrnpu, Homer1, Homer2, Hsd17b12, Hsp90aa1, Hsp90ab1, Hsp90b1, Hspa4, Hspa5, Hspa8,
Hspa9, Hspd1, Hunk, Hycc2, Icam5, Idh3a, Ids, Ifrd1, Igf2, Igfbp2, Ildr2, Inpp5f, Ipo5, Iqsec3, Itgb1, Kcna1, Kcna4, Kcnd2, Kcnj3, Kcnj4, Kif5c, Klf13, Klf6, Klf9, Klhl2,
Lars2, Lbh, Ldha, Lgi1, Lgi2, Lin7a, Lingo1, Lipg, Lmo7, Lrrc73, Lrrc8b, Lsm11, Maged1, Map1lc3a, Map3k9, Map9, Mapk6, Mapk8ip1, Mapre1, Marcks, Marcksl1, Mat2b, Mdh1, Mdh2, Mfap3l,
Mical2, Mlf2, Mllt11, Morf4l1, Morf4l2, Mrfap1, Msmo1, mt-Atp6, mt-Co1, mt-Co2, mt-Co3, mt-Nd2, Mtdh, Myadm, Naa50, Nacc1, Ncald, Nckap1, Ndfip1, Ndrg3, Necab1, Nefl, Negr1, Nell2, Nfix,
Ngef, Npdc1, Npy1r, Nr4a1, Nr4a3, Nrep, Nrp1, Nsf, Nsmf, Ntng2, Ntrk2, Nucks1, Nucleolin, Nudt4, Nwd2, Oaz1, Osbpl1a, Oxct1, Pacsin1, Pak6, Pam, Pcdh8, Pcdhac2, Pcdhgc3, Pcp4,
Pdha1, Pdia3, Pebp1, Per1, Pfn2, Pgam1, Pgap1, Pgk1, Phactr1, Phactr3, Phyhipl, Pi4ka, Gpi1, Pitpna, Pkm, Pkp4, Plcl2, Plppr4, Plppr5, Pls3, Plxdc2, Plxnd1, Ppfia2, Ppm1e, Ppm1h,
Ppm1l, Ppp1ca, Ppp1cb, Ppp1r7, Ppp2ca, Ppp2r1a, Ppp2r2b, Ppp3r1, Ppp6r1, Prkaa2, Prkaca, Prkar1a, Prkar2a, Prkar2b, Prkca, Prrc2a, Psme4, Ptp4a1, Ptp4a2, Ptpn5, Ptprj, Ptprn, Ptpro, Purb, R3hdm1,
R3hdm2, Rab11a, Rab1a, Rab3c, Rab6a, Rab6b, Rac1, Ran, Rap2a, Rasa1, Rasl10b, Reep5, Rell2, Rgs2, Rgs4, Rheb, Rhobtb2, Rimbp2, Rnf10, Rnf14, Rnf4, Rpl3, Rpl4, Rpl41, Rpl9,
Rps2, Rtn1, Rtn3, Samd4b, Scai, Scamp5, Scg2, Schip1, Scrn1, Sec61a1, Sema3a, Sema7a, Serinc1, Serinc3, Serpini1, Sf1, Sgip1, Sgtb, Shank3, Sik3, Sipa1l1, Skp1, Slc12a2, Slc16a2, Slc1a2,
Slc25a22, Slc25a3, Slc25a4, Slc29a4, Slc6a17, Slc6a6, Smap1, Smpd3, Smyd2, Snap25, Snx7, Sorcs2, Sort1, Sparc, Spire1, Spred3, Spry2, Spry4, Sqle, Sqstm1, Stard4, Stmn1, Stmn2, Stmn3, Stxbp1,
Sult4a1, Syn1, Syt4, Tafa2, Tcf25, Tfrc, Tmed10, Tmed2, Tmod2, Tmsb4x, Tmx4, Tra2b, Trib2, Trp53inp2, Tspan13, Tspan7, Tspyl4, Ttr, Tuba1a, Tusc3, Tyro3, Ubc, Ube2d3, Uchl1, Ust,
Vamp2, Vapa, Vdac1, Vgf, Vim, Vldlr, Vps35, Wasf1, Wipf3, Wsb2, Ywhab, Ywhae, Ywhaq, Ywhaz, Zcchc18, Zdbf2, Zdhhc8, Zfand5, Zfp46, Zwint

Down-regulated or lower (497):
Bmerb1, Stum, 9330159F19Rik, Aacs, Abat, Abcc5, Abhd8, Acaca, Acly, Acsl3, Actb, Acvr1b, Acvr2a, Adcy1, Adcyap1r1, Add2, Adgrb2, Adgrb3, Adgrl2, Adnp, Adra2a, Afdn, Agap1, Alcam, Aldoc,
Amotl2, Amz2, Ank2, Ank3, Apc, Apc2, Apoe, Arid1a, Ark2c, Astn1, Atg12, Atp1a2, Atp1a3, Atp2b4, Atrn, Atrnl1, Atrx, Auts2, B3gat1, Bace1, Bcan, Bcl2l11, Bcl7a, Bcl9, Bhlhe22,
Bsn, Cracd, C77370, Cacna1b, Cacna1c, Cacna1g, Cacna1h, Cacna1i, Cacna2d1, Cacng4, Cadm1, Cadm3, Cadm4, Caln1, Camk2a, Camk2n1, Camta1, Carhsp1, Caskin1, Cbx6, Ccbe1, Cck, Ccser2, Cd24a, Cdh13,
Cdk5r1, Celf4, Celsr2, Chd3, Chd4, Chl1, Chst1, Clip2, Clstn1, Cnr1, Cntn2, Cpeb4, Crmp1, Crtc1, Csrnp3, Cst3, Ctnnb1, Ctnnd2, Nopchap1, D430019H16Rik, D430041D05Rik, D630045J12Rik, Prag1, Daam1, Dab2ip,
Dact1, Dapk1, Dbn1, Dchs1, Dclk2, Ddit4, Deptor, Dhcr7, Disp2, Dkk3, Dlg3, Dlg5, Dnajc6, Dnm3, Dock9, Dok4, Dpysl2, Dpysl3, Dpysl5, Dst, Dtx1, Dync1h1, Dzank1, Eef2, Efnb3,
Eif1b, Elavl3, Elfn2, Elk1, Enc1, Epb41l1, Erc2, Evi5l, Extl3, Fads2, Fam124a, Fam168a, Fam168b, Fam8a1, Fasn, Fbxo21, Fbxw11, Flna, Fnbp1l, Frmpd4, Fry, Gabra1, Gabrb2, Gan, Gapdh,
Gfra2, Glul, Hectd4, Gm29216, Gmfb, Gmps, Gng2, Gpm6a, Gpm6b, Gpr139, Gpr161, Gpr85, Gria1, Gria2, Grin2b, Grm1, Grm5, Grm7, Gse1, Hcfc1, Hmg20a, Hpca, Hpcal4, Hrk, Hs6st1,
Hspa12a, Htr1a, Huwe1, Hycc1, Id2, Igfbp5, Igsf3, Ina, Irf2bpl, Irgq, Irs2, Islr2, Itm2c, Itpr1, Itsn1, Jmy, Jph4, Jun, Jup, Kazn, Kbtbd11, Kcnq2, Kctd12, Kctd4, Kidins220,
Kif1a, Kif21b, Kif26b, Kif3b, Kif5a, Kit, Klc1, Klf7, Klhl24, Kmt2c, Kpna1, L1cam, Ldb2, Lin7c, Lmo4, Aatk, Lrp1, Lrpap1, Lrrc4b, Lrrn1, Lypd1, Macf1, Map1a, Map1b, Map1lc3b,
Map2, Map4k4, Mapk1, Mapre2, Mapt, Mcf2l, Mdga1, Med13, Med13l, Mef2c, Megf8, Mex3a, Mfge8, Mgat5b, Mical3, Micu3, Mmp17, Mras, mt-Atp8, mt-Nd3, mt-Nd4, mt-Nd5, mt-Nd6, Mta3, Mtcl2,
Mtss1, Mvb12b, Mxd4, Mycbp2, Mycl, Mycn, Myh10, Myo18a, Myt1l, Nav1, Nbea, Ncam1, Ncan, Ncdn, Ncoa1, Ndrg1, Ndrg2, Ndrg4, Necap1, Nectin1, Nefm, Neo1, Neurod2, Nfasc, Nfib,
Nhsl1, Nnat, Nol4l, Nova2, Nptx1, Nptxr, Nrgn, Nrxn1, Nrxn2, Nsg1, Nsg2, Ntsr1, Nuak1, Nyap1, Oga, Ogt, Olfm1, Opcml, Oprl1, Ormdl3, Pabpc1, Pak5, Pbx1, Pcdh19, Pclo,
Pcnx1, Pdcd4, Pde2a, Pde4b, Peg3, Pgm2l1, Pid1, Pik3r1, Pip4k2b, Pithd1, Pja2, Pkia, Plcxd2, Plk2, Plpp3, Plxna1, Plxna3, Plxna4, Plxnc1, Pnma8b, Podxl, Pou3f3, Ppp1r9a, Ppp2r2c, Ppp3ca,
Prkab2, Prkacb, Prkag2, Prkar1b, Prkce, Prnp, Prrc2b, Prrc2c, Prrt2, Psap, Psd3, Ptms, Ptprd, Ptprf, Ptprs, Ptprt, Ptpru, Ptprz1, Pum1, Pygb, Qki, Rabgap1l, Ralgds, Ralgps2, Rapgefl1,
Rasgrf2, Rasl11b, Rbfox2, Reln, Reps2, Rere, Rev3l, Rfx3, Rgma, Rhob, Ripor2, Rmnd5a, Rnf112, Rnf152, Rnf157, Robo1, Rpl22, Rps15a, Rsrp1, Runx1t1, Rusc2, Samd14, Samd8, Sbk1, Scd2,
Scn2a, Scn3a, Scn3b, Scn8a, Sdc3, Sema4g, Sertm1, Sestd1, Sez6, Sez6l, Sfrp1, Sh3bp5, Shank1, Shisa6, Shisa9, Shroom2, Shtn1, Sirpa, Sla, Slc12a5, Slc1a3, Slc1a4, Slc24a2, Slc25a51, Slc44a5,
Slc4a8, Slc6a1, Slc6a11, Slc8a2, Smarca4, Smg1, Snhg11, Sobp, Sorl1, Sox11, Sox4, Spag9, Sparcl1, Sphkap, Spryd3, Sptan1, Sptbn1, Srgap3, Srrm4, Ssbp2, Ssbp3, Ssr3, St3gal1, St8sia2, Stard7,
Stoml1, Sv2b, Syt1, Syt11, Syt7, Tacc2, Taok1, Tbc1d16, Tbc1d24, Tbr1, Tcaf1, Tcf20, Tcf4, Tef, Tenm2, Tenm4, Tet3, Tgfa, Thra, Timp2, Tle3, Tmem106b, Tmem150c, Tmem245, Tmsb10,
Tmtc1, Tmx2, Tnik, Tnpo2, Tnrc18, Tnrc6b, Tollip, Trim2, Tro, Tshz2, Tshz3, Tspoap1, Ttc28, Ttl, Tub, Tuba1b, Tubb5, Tubb2a, Tubb2b, Tubb3, Txnip, Ubr4, Ulk1, Usp22, Usp46,
Usp9x, Vav2, Vopp1, Vps39, Wdfy3, Wdr13, Wdr6, Wdr7, Wdr82, Wwc1, Xkr4, Xpr1, Xylt1, Ypel5, Ywhag, Zbtb18, Zeb2, Zfp704, Zhx1, Zmynd8, Zfp462, Znrf2
